# SA-1455791

Organism: Homo sapiens
Source: Enrichr library LINCS L1000 Chem Pert Consensus Sigs
Set type: genes differentially expressed after treatment with a drug or compound
Resource: https://maayanlab.cloud/sigcom-lincs/#/Download

Up-regulated or higher (249):
S100A10, FXYD2, DCK, NBPF10, ELK3, MDK, CRYBG1, PFKFB3, UBE2H, SPINK4, ABCC4, C3, RGL1, UGT8, FOSL2, DAB2, ICAM1, XPO7, IFI16, SELENBP1, SMOX, RCAN2, UFL1, CNN3, MUC16,
SNAI2, SPON1, MMP13, WFDC2, CLGN, CPD, F2RL1, TF, RTP4, MMD, FOXF2, ANPEP, NPY, ABCG2, AHR, PRKD3, CHN1, RGCC, PLAT, PDGFD, F3, CX3CR1, SDC4, ZNF160, AKR1C3,
SST, LGALS3, CD99, PXDN, FABP6, KRT20, EEF1AKMT3, STC1, EGLN3, ZNF652, SCGN, SLC2A1, PLAAT4, FCGBP, F13A1, GCLM, AK5, ADORA2B, CASP2, LGALS2, ALDOA, MARCKSL1, VEGFA, REG1B, UBA6,
LGALS9, LACTB2, SEZ6L2, SRC, MT1M, ENO2, HMOX1, BANF1, ANGPTL4, CA2, SOS1, AKR1B10, NFKB2, IFNGR1, AKR1C2, SLC25A37, GJA1, MFHAS1, RCN1, SIRT3, CEMIP, KCNJ2, AKR1C1, CAST, MAP7,
ALDH1A1, TSC22D1, TNFRSF10B, VPS72, SMAD1, APLP2, ANXA4, PIM1, REG3A, COPB2, LOX, SLC6A8, DEFA6, LRRC15, REL, ASPH, DUSP2, ADAT1, SLC7A11, KCTD12, MPZL2, NOTCH2NLA, EXT1, CTNNB1, TFPI2,
MME, GPR88, GPA33, LYPLA1, RIN2, IPO13, MET, C1RL, IL6R, ERBIN, SSPN, NID2, MDFIC, KDELR3, CAMK2N1, ALB, CP, SLC30A1, SPINK2, ZNF43, TBC1D9, PMEPA1, TCEAL9, MAP4K4, PDCD10,
ADM, PSMD2, SPATA20, MYRF, LPAR1, CASP1, UPP1, EMP1, CLCA1, KRAS, ENPP2, ADAM28, GCLC, SOD1, TIPARP, SPAG9, FST, SIRPA, NFE2L2, TSKU, PPOX, PEA15, CAMKK2, CA12, SELENOP,
R3HDM4, EPS8, PDE4B, APOB, SOD2, ADIRF, ITGB4, NNMT, GSTM3, ACTL6A, ZNF266, ERAP1, PTGES, PCOLCE, RYK, TXNIP, CYP1B1, DNM1L, MMP14, REG1A, BHLHE41, SMAGP, SLC7A5, MMP7, TMEM158,
FGFR3, EVI2A, ZNF395, PHKA2, ZNF44, CFI, CDCP1, TFF1, SPINK1, PTPRG, KRT15, PLA2G4A, BICD1, TNFAIP6, KRT19, GRB7, DNMT1, GLUD2, ARID5B, RAP2B, HOXC6, GCC2, EPB42, SERPINH1, PTN,
GBP2, CXADR, ADAMDEC1, LYN, ZNF217, ACAP2, CIAO3, STEAP1, KRT14, SI, ABCC3, SERPINA1, ARNT2, DEPP1, BCL3, NDRG1, CLDND1, CTSO, PRKCA, CXCL14, GNG11, GUCY1A1, CSTA, CHST15

Down-regulated or lower (242):
TNIP1, ARL3, AFG2B, GREB1, PROM1, S100P, KAZN, CNN1, EPHX1, ID1, QPRT, SDF2L1, KLK11, TCN1, JCHAIN, PRELP, CXCL12, ITPRID2, NDUFB1, DUSP3, NADK, RAB4A, LAPTM4B, NR2F2, RUNX3,
CCP110, IFI27, TRIP6, SORD, STAT1, CHRDL1, MNAT1, POU2AF1, TUBA4A, IFI30, CCL5, MANF, KLRK1, MAF, RRAGD, REEP5, DPYSL3, ANKS1A, IRS2, FXYD6, ALDH1B1, HSPB8, CCDC69, CST7, G0S2,
VAMP1, SOX2, NR2F1, S100A12, ISG15, OXTR, RET, MRPS16, PER3, FBLN5, CYP4B1, PRG2, PTGIS, COL21A1, MARCO, GPI, PTGER4, CRIP2, PRKCZ, TNNT1, COL5A2, CEACAM6, IGFBP2, DLK1, TFF3,
DYSF, LGALS1, FKBP11, HBB, PCP4, IFI6, ALDH1A3, SIX1, EIF4G1, RETN, ITGAE, NEFH, HAL, RHOB, RNF167, ALDH1A2, GYG1, CDC25B, CXCL13, BPI, MYL6B, DEFA4, LEPR, MPDZ, CTSG,
ASCL1, GZMB, CAPN3, SMYD3, RPS6KA5, DHCR7, HSD17B6, TXNDC15, KIF14, HSD11B1, NKG7, MS4A6A, IFI44L, MSRB2, CYFIP2, PEG3, NR1H2, GPX3, CRELD2, COTL1, RBP1, KIF2C, CDV3, FCN1, RGS1,
CHD9, NDUFA3, MICAL1, PAX5, CTSC, LMO3, TSPAN8, CTSV, DNAJA3, SIDT2, CACNA2D2, CALCA, TXNL4A, DES, MBNL1, ARG1, CYP39A1, CHN2, ANXA3, TP53BP1, SLC24A3, AOX1, GADD45G, MS4A3, CTPS1,
PSPC1, PEBP1, SFTPD, MLPH, GATA6, KLK12, GPM6B, MGLL, FLNA, SOBP, SLC2A10, FGL2, ETS1, PTCH1, PBX1, ADH1B, CUX2, LGALS3BP, TACC2, MACF1, CD79A, NFATC3, CXCL1, SRGN, TMEM208,
CEACAM5, COX5A, CITED2, ADA2, CCL18, PDSS2, PLBD1, ADI1, CLDN3, ABAT, SPCS3, NKX2-1, CSF2RB, CORO1A, SLPI, LAMP3, SFRP4, NEBL, RPL26L1, ATP2A3, SCNN1A, RNASE3, ANXA6, TLE2, MNDA,
KCND3, BCHE, C7, TARP, ACTN1, FOSB, POLR3G, ADAM19, P2RX5, CCN2, GZMA, TAGLN, OPN3, RER1, HOMER1, ENO3, DVL1, SLC19A2, MZB1, GOLGA8H, CEACAM1, CLIC3, CBFB, FAM120A, MGP,
FAM162A, PRMT1, CELSR2, XCL1, GM2A, SQLE, MEIS1, PDLIM3, ZNF589, METRN, IFIT1, LIPG, CAMP, STAR, FABP4, CEACAM8, AGR2
